# Trandolapril

Organism: Homo sapiens
Source: Enrichr library LINCS L1000 Chem Pert Consensus Sigs
Set type: genes differentially expressed after treatment with a drug or compound
Resource: https://maayanlab.cloud/sigcom-lincs/#/Download

Up-regulated or higher (246):
TMEM164, NSG1, AOPEP, RNPEP, ACADVL, CDK19, LUC7L3, CDCA4, LAMP5, PAEP, ATP6V1D, HMGN5, CYBA, TLR4, HLA-DPB1, GCH1, STK38, PRDX2, PSMD2, CDC20, TPH1, ATP6V0D1, EPN2, ROR2, ASTN2,
ARID4B, PMVK, RIN2, SLC16A6, PDLIM5, CALML3, PLCB3, REV3L, DDX39A, PRKACB, PITX2, FDXR, CLIC3, LAP3, AMDHD2, RPS6KA1, MDK, C2CD5, LMAN2, MFAP2, WSB1, NAT1, MAFB, ITPK1, CDH17,
PAX8, SCAND1, ATMIN, PDZK1IP1, LEF1, VPS13A, RNF167, ZZEF1, SPP1, JAM3, MBP, ZGPAT, SLC3A1, CACNA2D2, IMPA2, SLC25A6, UBE3B, EEF1A2, GYS2, IER5, SCG2, HNRNPAB, NEFH, SCG5, HELLS,
HPSE, SDF2L1, CWH43, SPON1, CCDC92, CCP110, CSK, ADGRG2, OSBPL10, PLXNA2, NMU, GSTZ1, NXN, VNN1, FRZB, S100A12, BMP7, GRB14, THG1L, IGF1, NVL, SCUBE2, NDUFB1, SMPDL3A, TPSB2,
WDR7, ADAMTS3, BCHE, CARHSP1, FZD10, SPARCL1, RET, TIMM9, SLITRK5, DGLUCY, DLX2, BCL2L1, TAX1BP3, CA2, LTBP4, HMG20B, FAM169A, CCNF, SI, TPD52, POLR3G, EIF5A, HBD, CXCL13, TSPAN13,
NUSAP1, TST, STUB1, AHSP, KLK13, SIDT2, ZNF185, IFI6, FGFR1, XYLT1, SHB, SUSD5, TRIM37, LUM, RRBP1, ATG2B, UCP2, MRPS2, ELOVL4, ZBTB20, THOC6, MRPL19, NOAZFP, ORC1, CUX2,
SNCA, SMTN, COQ4, PIN4, INTS6, SLC26A2, ZG16, PLEKHM1, RABEP2, KLK5, CFTR, PGLS, IDH3B, CRCT1, PANK2, ERBB2, NRCAM, CALML5, SASH1, MSMB, MAP3K8, MMP1, SLC1A1, TECR, TPSAB1,
PTGER2, NOTCH2NLA, HERC2, STK10, HYOU1, RUFY1, PCNA, PTPN3, CTSA, MAP7, MYRF, LONP2, CHAC1, TFF3, TGM3, MLPH, PDGFC, GPR161, DNAJA3, NR2F6, BGN, SPR, LCN2, FLG, TRIM14,
POU2AF1, TXNL1, UGT2B17, GEM, DACH1, TMSB15A, CHGB, ABCA3, CXCL14, CPS1, DEGS1, ZWINT, KAZN, UGT2B15, RTN1, TEX10, PDE4D, NPIPB3, NADK, BANK1, SERPINB4, PCSK1, PYGB, CALCA, LIPG,
MYH10, PTPN13, PACSIN2, CTNS, CKS2, SH3BGRL, PPFIA1, CDH19, ESR1, ITM2C, TFAP2C, DSG1, SDC1, S100A4, PLEK, TDO2, CCNJ, EXT1, PTCH1, FBXO2, HSPA1A

Down-regulated or lower (249):
ACKR1, ACSL3, ACTA2, ADD3, ADM, AGT, AK4, ALB, ALCAM, ALOX5AP, ANXA1, ANXA3, AP2B1, APOBEC3G, APOD, AQP1, AREG, ARHGAP32, ARHGEF6, ARL6IP5, ARMCX3, ASNS, ASPH, ATF3, AUTS2,
B4GALT4, BAG2, BAMBI, BEX4, BIK, BPI, BTG1, BTG3, C1RL, C3, CAPRIN1, CAST, CCL20, CCN5, CCR7, CD200, CD59, CD99, CEACAM6, CEMIP, CES1, CFD, CFLAR, CHI3L1, CLC,
CNN3, COCH, COL11A1, COTL1, CPD, CPM, CSTA, CTNNB1, CTSH, CTSZ, CYP1B1, CYP27B1, DAZAP2, DEFB1, DEPP1, DHRS2, DIPK1A, DKK1, DLK1, DNAJB6, DPYD, DRC9, EAPP, EEF1AKMT3, EFEMP1,
EFHD1, EIF1AY, ELF5, ELK3, ELL2, ENPP2, ENPP4, EPS8, EREG, EXOC5, EYA2, F2R, F2RL1, F3, FABP7, FAM107A, FAM171A1, FAR2, FGFR3, FKBP5, FOLR1, FOSB, FSCN1, GABRP, GALNT3,
GATM, GBP2, GCA, GIMAP5, GLIPR1, GLUD2, GLUL, GNA13, GNAS, GNG11, GRAMD2B, GRB7, GSDME, HACD3, HILPDA, HNMT, HOXA5, IGFBP5, IKZF1, IL6ST, IRF6, KCNJ2, KCNN4, KCTD12, KDM5D,
KLF7, KPNA4, KRT17, KRT19, KRT5, KRT7, KRT81, KYNU, LIMCH1, LMO4, LOX, LTF, LZTS3, MAFF, MAOA, MAPK1IP1L, MARCKS, MDFIC, MEF2C, MELK, MXRA5, MXRA7, MYB, NDFIP1, NDRG1,
NDRG2, NMB, NRN1, NRP1, NUP205, NUPR1, OGFRL1, OSBPL1A, PADI2, PAK1, PDCD4, PDGFD, PDP1, PEA15, PEG10, PJA2, PLAT, PLAU, PPARG, PPOX, PPP1R16B, PTGS2, PTK2, PTPN12, PTX3,
RAB5C, RAB6A, RBMS1, RBP4, RCAN1, REEP5, RIPK2, RNASE3, RNF128, RPS4Y1, RPS6KA2, RRAS, S100A2, SC5D, SCAMP1, SCGB1D2, SCGB2A1, SCYL2, SDC2, SELENOP, SERPINF1, SFRP1, SGCE, SIRT3, SKAP2,
SLC15A2, SLC16A4, SLC25A14, SLC25A46, SLC38A1, SOX11, SP100, SPARC, SPATS2L, SPTAN1, SPTSSA, SRP54, SSBP2, ST3GAL5, STC1, STC2, STOM, SYPL1, TACSTD2, TARBP1, TF, TFPI, TGFBI, THBD, TIMP3,
TM4SF1, TPM4, TREM1, TRIB3, TSPAN31, TSPAN4, TSPAN5, TUBA4A, UAP1, UBE2B, UBR5, UCHL1, VTCN1, WASF2, WIF1, XPO7, YWHAB, YWHAE, YWHAH, YWHAZ, ZBTB16, ZBTB18, ZBTB38, ZWILCH
